Organism: Homo sapiens
Source: Enrichr library LINCS L1000 Chem Pert
Set type: genes differentially expressed after treatment with a drug or compound
Resource: https://clue.io/

Up-regulated or higher (100):
ADCY9 GPX3 MUC1 ASS1 KRT23 CES2 PTPN13 PAM ORAI3 PTGES AKR1C1 PRDX2 AOX1 F13A1 SPINT1 TMSB15A MME LUM RARRES2 RPS27L TRIM22 ITM2B LTBP3 JCHAIN SLC5A3
SOD2 ABCC3 EGFR SERPINF1 SCNN1A POLD4 TNFSF10 VCAN TSC22D3 GSTZ1 ANXA4 RTN2 LXN INAVA BTG1 ID1 TMEM100 CAPN1 CTSD TMT1A PLA2G2A CRYAB C1R GSE1 TFPI
CBLB BCL6 ITGB4 EMP2 CCNG2 HBB DEPP1 PPL NXN KRT19 TRIM8 NUPR1 SOX4 S100A8 CHRDL1 SSPN TFPI2 TRIM29 SEL1L3 DCN MTSS1 IFITM1 C1S SULT1A1 TPP1
ARL6IP5 MVP CP LY6E PYCARD CFD SCGB1A1 RPS4Y1 TUSC3 FBLN1 HES1 ADIRF TXNIP EFEMP1 CFB OSBPL10 TIMP2 TNNT1 S100A9 CITED2 AKR1C2 CYP4B1 SLC38A2 P4HTM IFI6

Down-regulated or lower (44):
AFP, PPARG, MYBL2, TCL1A, CD164, NUP98, TUBB4B, NID2, LRRC59, IQGAP2, LEF1, CDC25A, NRN1, NOP56, BAG2, POLE2, RUVBL1, RCAN1, MMP12, HOXB7, BLMH, RUBCNL, TMEM158, POLR3G, AURKA,
PCDH9, GAL, PDLIM5, TUBB2A, ALDH1A2, NAV3, PSRC1, MAP7, UBE2S, GBP1, SCGB2A2, RRP12, IGF2BP3, AMD1, MYO10, UAP1, SCML1, FOSL1, LTF

Gene list: LJP006 MCF10A 24H-ZSTK-474-1.11
